# Balsalazide (sodium hydrate)_PANC-1

Organism: Homo sapiens
Source: Harmonizome dataset Tahoe Therapeutics Tahoe 100M Perturbation Atlas
Set type: drug perturbation
Association: gene-drug perturbation associations by differential expression of gene following drug perturbation
Measurement: gene expression by RNA-seq

Balsalazide (sodium hydrate) perturbation in PANC-1 cell line (Tahoe Therapeutics)

Increased expression (100):
ZFP36, KCNMA1, AKAP12, SERPINE1, AKT2, PABPC1, MYH9, EEF1A1, SEPTIN9, SFTPA2, EEF2, VEGFA, SRRM2, MACF1, PCBP2, FNDC3B, ANKRD11, EIF4G2, HSP90AB1, MSN, FTH1, PKM, APLP2, FBL, BRD2,
RPL3, SAMD4B, HUWE1, EIF4G1, NAV2, THSD4, HSPA8, ERO1A, EEPD1, CTBP2, P4HB, POTEF, TPM3, HIVEP2, SMG1, LDHA, P4HA1, PICALM, PLOD2, SUPT5H, PTK2, ANO6, HSPA9, L1CAM, UBC,
BIRC3, BHLHE40, FMNL2, DDIT4, YBX1, INTS6, ADM, IGF2BP2, MAP1B, IRAK2, ITPR3, TANC2, ZCCHC7, NOTCH2, ZNF638, AKAP13, SMAD3, UACA, NPM1, RPS12, KDM2A, RHOA, ZSWIM6, NCOR2, PDIA3,
YAP1, HSPG2, PLEC, GNPDA1, HYOU1, HNRNPU, RNASE12, ARRDC3, KTN1, COL18A1, NFKBIA, WNK1, FAT1, PAF1, ENO1, ERBIN, FLNB, DENND5A, OGT, STC2, EIF2AK2, ARID1B, RPL4, LOC112694756, LAMC1

Decreased expression (100):
- VIM (vimentin)
- CD44 (CD44 molecule (IN blood group))
- TM4SF1 (transmembrane 4 L six family member 1)
- VCL (vinculin)
- RPS24 (ribosomal protein S24)
- ARL6IP1 (ARL6 interacting reticulophagy regulator 1)
- RPS16 (ribosomal protein S16)
- ACTN4 (actinin alpha 4)
- TMSB10 (thymosin beta 10)
- HSPA5 (heat shock protein family A (Hsp70) member 5)
- ITGB1 (integrin subunit beta 1)
- TPT1 (tumor protein, translationally-controlled 1)
- TMEM123 (transmembrane protein 123)
- KLF6 (KLF transcription factor 6)
- RTN4 (reticulon 4)
- SCD (stearoyl-CoA desaturase)
- TMEM41B (transmembrane protein 41B)
- AP2B1 (adaptor related protein complex 2 subunit beta 1)
- TXNRD1 (thioredoxin reductase 1)
- ACTG1 (actin gamma 1)
- CARD18 (caspase recruitment domain family member 18)
- MORF4L2 (mortality factor 4 like 2)
- SLC38A2 (solute carrier family 38 member 2)
- GCNT2 (glucosaminyl (N-acetyl) transferase 2 (I blood group))
- NAP1L1 (nucleosome assembly protein 1 like 1)
- SEMA4B (semaphorin 4B)
- RPL35A (ribosomal protein L35a)
- ZNF217 (zinc finger protein 217)
- CALM2 (calmodulin 2)
- AP3B1 (adaptor related protein complex 3 subunit beta 1)
- IER3 (immediate early response 3)
- SMURF1 (SMAD specific E3 ubiquitin protein ligase 1)
- S100A10 (S100 calcium binding protein A10)
- ANLN (anillin, actin binding protein)
- BIRC2 (baculoviral IAP repeat containing 2)
- NUCKS1 (nuclear casein kinase and cyclin dependent kinase substrate 1)
- BMAL2 (basic helix-loop-helix ARNT like 2)
- CMSS1 (cms1 ribosomal small subunit homolog)
- PTMA (prothymosin alpha)
- ADGRG6 (adhesion G protein-coupled receptor G6)
- SPRED2 (sprouty related EVH1 domain containing 2)
- NFE2L2 (NFE2 like bZIP transcription factor 2)
- ARHGAP29 (Rho GTPase activating protein 29)
- RAD21 (RAD21 cohesin complex component)
- ODF2L (outer dense fiber of sperm tails 2 like)
- NCEH1 (neutral cholesterol ester hydrolase 1)
- IL6ST (interleukin 6 cytokine family signal transducer)
- ZNF292 (zinc finger protein 292)
- TUBB (tubulin beta class I)
- BIRC6 (baculoviral IAP repeat containing 6)
- MYL12A (myosin light chain 12A)
- CAV1 (caveolin 1)
- RPLP2 (ribosomal protein lateral stalk subunit P2)
- HNRNPA2B1 (heterogeneous nuclear ribonucleoprotein A2/B1)
- DDX50 (DExD-box helicase 50)
- ACSL4 (acyl-CoA synthetase long chain family member 4)
- SLC4A7 (solute carrier family 4 member 7)
- ZNF546 (zinc finger protein 546)
- RAP1B (RAP1B, member of RAS oncogene family)
- CAVIN1 (caveolae associated protein 1)
- TAF1D (TATA-box binding protein associated factor, RNA polymerase I subunit D)
- RPS21 (ribosomal protein S21)
- DHX32 (DEAH-box helicase 32 (putative))
- MYL12B (myosin light chain 12B)
- PERP (p53 apoptosis effector related to PMP22)
- PPP1CC (protein phosphatase 1 catalytic subunit gamma)
- NABP1 (nucleic acid binding protein 1)
- HNRNPL (heterogeneous nuclear ribonucleoprotein L)
- SPAG9 (sperm associated antigen 9)
- FRMD5 (FERM domain containing 5)
- MYSM1 (Myb like, SWIRM and MPN domains 1)
- SBF2 (SET binding factor 2)
- SHTN1 (shootin 1)
- SLC35F3 (solute carrier family 35 member F3)
- ANKRD10 (ankyrin repeat domain 10)
- KPNB1 (karyopherin subunit beta 1)
- ITGB5 (integrin subunit beta 5)
- ABLIM1 (actin binding LIM protein 1)
- YBX3 (Y-box binding protein 3)
- COXFA4L3 (cytochrome c oxidase associated subunit FA4L3)
- FHL2 (four and a half LIM domains 2)
- NUFIP2 (nuclear FMR1 interacting protein 2)
- HIF1A (hypoxia inducible factor 1 subunit alpha)
- ANXA2 (annexin A2)
- SMYD3 (SET and MYND domain containing 3)
- KLHL5 (kelch like family member 5)
- RPL36A (ribosomal protein L36a)
- ANKRD28 (ankyrin repeat domain 28)
- VMP1 (vacuole membrane protein 1)
- CLTA (clathrin light chain A)
- PNISR (PNN interacting serine and arginine rich protein)
- ZFAND6 (zinc finger AN1-type containing 6)
- NIPBL (NIPBL cohesin loading factor)
- ARPC2 (actin related protein 2/3 complex subunit 2)
- EGR1 (early growth response 1)
- PSMC4 (proteasome 26S subunit, ATPase 4)
- ARFGEF2 (ARF guanine nucleotide exchange factor 2)
- IRF2BP2 (interferon regulatory factor 2 binding protein 2)
- TRA2A (transformer 2 alpha homolog)
- VDAC1 (voltage dependent anion channel 1)
